Organism: Mus musculus
Source: Enrichr library Gene Perturbations from GEO
Set type: genes differentially expressed after knockdown, knockout, mutation or overexpression of the named gene
Resource: http://www.ncbi.nlm.nih.gov/geo/

Up-regulated or higher (329):
2410006H16Rik, Abhd4, Aco2, Acot7, Actb, Actg1, Akr1a1, Aldoa, Ap2m1, Ap3s1, Aplp1, Apoe, App, Arpc2, Atp1b1, Atp5f1a, Atp5f1b, Atp5f1d, Atp5mc3, Atp5me, Atp5mf, Atp5pb, Atp5pd, Atp5pf, Atp6ap1,
Atp6ap2, Atp6v0c, Atp6v0d1, Atp6v0e2, Basp1, BC094435, Bex1, Bex2, Bex3, Bnip3, Bsg, C1qbp, Calm2, Cct5, Cct6a, Cd24a, Cd81, Cdkn1a, Cfl1, Chchd10, Chchd2, Chgb, Chst1, Ckb, Cntn1,
Cox4i1, Cox5a, Cox5b, Cox6a1, Cox6b1, Cox6c, Cox7a2, Coxfa4, Cpe, Crmp1, Csde1, Cst3, Ctnnb1, Dbi, Ddn, Dner, Dpysl2, Dpysl3, Dstn, Dynll2, Eef1a1, Eef1a2, Eef1b2, Eef1g, Eef2,
Eif3f, Eif4a1, Eif4a2, Eif5a, Enc1, Eno1b, Ero1a, Fabp7, Fkbp1a, Fnbp1l, Fth1, Ftl1, Gabarap, Gap43, Gapdh, Gas5, Gm10268, Gm10269, Gm10335, Gm10709, Gm12191, Gm12508, Gm13363, Gm13430, Gm16374,
Gm16409, GM19420, GM19558, Gm2710, Gm3373, GM3601, Gm4076, Gm5526, Gm5805, Gm6402, Gm6788, Gm8225, Gm9790, Gnb2, Gng3, Gpi1, Gpm6a, Gpx4, H3f5, Higd2a, Hint1, Hmgn2-ps1, Hnrnpab, Hprt1, Hsbp1,
Hsp90aa1, Hsp90ab1, Hspa8, Hspd1, Iqschfp, Itm2c, Laptm4a, Ldha, LOC100044627, LOC100048552, LOC100503055, LOC100503721, LOC630855, Ly6h, Fez1, Malat1, Map1lc3a, Mdh2, Mfge8, Mien1, Mif, Mlf2, Morf4l1, Morf4l1-ps1, Morf4l2,
Mpc1, Pfn2, Mrfap1, Mt1, Mt2, Mt3, Psap, Myl6, Naca, Nars1, Nckap1, Ndfip1, Ndrg4, Ndufa1, Ndufa12, Ndufa13, Ndufa8, Ndufb5, Ndufc1, Ndufv3, Nme2, Nnat, Nrep, Oaz1, Oaz1-ps,
Olfm1, Pabpc1, Pcbp1, Pdcd5, Pebp1, Pgam1, Pgk1, Pgrmc1, Pkm, Pomp, Ppia, Ppib, Ppp2r1a, Prnp, Psma2, Psma4, Psmb4, Psmb6, Psmb7, Ptges3, Ptma, Rab3a, Rabac1, Rack1, Rbbp7,
Rheb, Rpl10, Rpl10a, Rpl11, Rpl13, Rpl13a, Rpl15, Rpl17-ps10, Rpl17-ps9, Rpl18, Rpl18a, Rpl19, Rpl22, Rpl23, Rpl23a, Rpl24, Rpl26, Rpl28, Rpl3, Rpl31-ps12, Rpl32, Rpl35, Rpl35a, Rpl36al, Rpl36a, Rpl37a,
Rpl37rt, Rpl38, Rpl39-ps1, Rpl4, Rpl41, Rpl6, Rpl7, Rpl7a, Rpl8, Rpl9, Rplp0, Rplp1, Rplp2, Rpn1, Rps10, Rps11, Rps14, Rps15, Rps15a, Rps16-ps2, Rps17, Rps18-ps6, Rps2, Rps20, Rps21,
Rps23, Rps24, Rps25, Rps26, Rps27a, Rps27l, Rps27rt, Rps28, Rps29, Rps3, Rps3a1, Rps4x, Rps5, Rps6-ps4, Rps7, Rps8, Rpsa, Rtn1, Rtn3, Sdhb, Selenow, Serinc1, Serpine2, Sh3bgrl3, Slc25a4,
Slc3a2, Snap47, Snca, Snhg6, Snrpe, Snx17, Snx3, Sparcl1, Sqstm1, Stmn1, Stmn2, Stmn3, Stmn4, Stx7, Swi5, Tceal9, Tcp1, Tecr, Tkt, Tma7, Tmsb10, Tmsb4x, Tmx2, Tpi1, Tsc22d1,
Tspan13, Tspan3, Tspyl4, Tuba1a, Tuba1b, Tubb2a, Tubb2a-ps2, Tubb2b, Tubb5, Ubb-ps, Ubc, Ube2e1, Uba52, Uchl1, Uqcrb, Uqcrc2, Uqcrh, Vcp, Vdac1, Vdac2, Vdac3, Vps28, Vti1b, Ywhab, Ywhae,
Ywhah, Ywhaq, Zbtb18

Down-regulated or lower (271):
Tpsg1, Ercc5, Tspyl5, Adat3, Rdm1, Zfp217, Snrpd1, Pheta1, Ube2a, Gchfr, Prss35, Sdc1, Rgcc, Kera, Cmas, Vcpkmt, Cdsn, Prelid3a, Slc25a15, Oas1h, Serpinf1, Leng8, Dcp2, Wrap53, Ier5,
Coro2b, Amy2a4, Gpr61, Glmp, Ulbp1, Sirt2, Cyp2d26, 4930552P12Rik, Ntan1, Smarcal1, Slc30a7, Zc3h12a, Wdr36, Popdc3, Gpc1, Galt, Sec23b, Zfp688, Fkbp10, Otud1, Wdhd1, 4930442G15Rik, 1110038F14Rik, Mfap5, Jpt2,
Rps6, Ugt2b37, Cdh1, Efl1, Tnfrsf18, Ms4a1, Fau, LOC100504120, Sftpb, Grcc10, Olfml1, Grhl1, Lrif1, Sumo2, Dad1, Nsmce4a, Mael, Nucb1, Tnp1, Capn2, Npdc1, Coq2, Snrpd2, Lim2, Wdr38,
Thap11, Mrpl46, Ap1b1, Itgb1bp1, Chkb, Asb6, Mcpt4, Rab11fip5, Rnaseh2c, Defa-rs10, Sf3b4, Serping1, Bbs5, Mex3b, Ferry3, Git1, Tuft1, Myl12a, Ctbp1, Copg1, Col6a1, Vamp8, Tbc1d10c, Krt1, Nmur2,
Hey1, Srpk1, Eno1, Prps1l3, Oaf, Mrpl37, Sgtb, Aldh3a2, Ticam1, Xkr5, Acaa1a, Tmem175, Sv2b, Atcay, Bhmt, Zc3h18, Ctrb1, Lrrc74b, Pon1, Lrrc19, Rnase1, Pxdn, Csprs, Atf4, Reg3b,
Nbeal2, Zbed6, Slc4a2, Sh2d3c, Txk, Sh3bp1, Rangrf, Emg1, Nfe2l1, Rev1, Iffo1, Gm14226, Cops8, Hps4, Sp2, Aars1, Ndrg2, Ift70b, Cyp4a14, Robo4, Sema4a, Hba-x, Zfp750, Lyz1, Bambi-ps1,
Cyp4a10, Kif2c, Commd4, Rhox13, Ntsr1, Tent5c, Clu, Hdac1, Pls3, Fah, Cyp2e1, Cela3b, Mex3c, Pitpna, Sav1, Chn2, Ccdc47, Blvrb, Dusp6, Aars2, Smim7, Nop2, Zfp74, Fkbp8, Garin2,
Tnfaip1, Cnot8, Ebp, Gga2, Bach2, Maea, Nr1h2, Hes1, Hspb9, E2f2, Etv5, Ddx42, Map7d1, Allc, Ahcy, Rai2, Matn2, Idh3b, Nifk, Pex13, Tlcd1, Oxct2a, LOC664787, Hdac7, Mars1,
Spanxn4, Ctif, Rpl7l1, Gamt, BC055324, Inpp5a, Fabp5, Flcn, Mgst1, Ncapd2, Oca2, Eml3, Slc9d1, Hdac4, Fam149a, Pdia4, Ang2, Tekt4, Pvalb, Ndufb3, Klk1, Ptp4a1, Rasa3, C1rb, Tinf2,
Armcx2, Pex11a, Hmgb1l, Ndufa2, Mtmr12, Tmem184b, 2210016L21Rik, Polg2, Fmc1, Tpst2, Gstt3, Sec13, Lamp1, Defa5, Bgn, Ccnd3, Abi3, Sh3pxd2b, Bloc1s1, Spg21, Tmem14c, Gm1965, Vps26a, Faap24, Hey2,
Entpd2, Fmo1, Bzw2, Ubqln3, St6galnac2, Carlr, Ears2, Mapkapk3, Csk, Cenpi, Tdrg1, Sft2d3, Olfml2a, Dppa5a, Dnajc7, Cela1, Mgat4b, Slc44a2, Myoz1, Cse1l, Brinp1

Gene set: Pten KD mouse GSE47150 sample 364
Study: GSE47150
